Organism: Homo sapiens
Source: Harmonizome dataset Tahoe Therapeutics Tahoe 100M Perturbation Atlas
Set type: drug perturbation
Association: gene-drug perturbation associations by differential expression of gene following drug perturbation
Measurement: gene expression by RNA-seq

Increased expression (100):
- MYH9 (myosin heavy chain 9)
- GAPDH (glyceraldehyde-3-phosphate dehydrogenase)
- HSP90B1 (heat shock protein 90 beta family member 1)
- HSP90AB1 (heat shock protein 90 alpha family class B member 1)
- CANX (calnexin)
- LOC112694756 (uncharaterized LOC112694756)
- CD44 (CD44 molecule (IN blood group))
- RABGEF1 (RAB guanine nucleotide exchange factor 1)
- B2M (beta-2-microglobulin)
- MSN (moesin)
- LDHA (lactate dehydrogenase A)
- FNDC3A (fibronectin type III domain containing 3A)
- ENO1 (enolase 1)
- PLOD2 (procollagen-lysine,2-oxoglutarate 5-dioxygenase 2)
- LRRFIP1 (LRR binding FLII interacting protein 1)
- EIF1 (eukaryotic translation initiation factor 1)
- FTH1 (ferritin heavy chain 1)
- EEF1A1 (eukaryotic translation elongation factor 1 alpha 1)
- ZSWIM6 (zinc finger SWIM-type containing 6)
- ASAP1 (ArfGAP with SH3 domain, ankyrin repeat and PH domain 1)
- KCNMA1 (potassium calcium-activated channel subfamily M alpha 1)
- ZNF395 (zinc finger protein 395)
- ARID5B (AT-rich interaction domain 5B)
- TTC3 (tetratricopeptide repeat domain 3)
- FMNL2 (formin like 2)
- PTGES2 (prostaglandin E synthase 2)
- GOLGB1 (golgin B1)
- ZBTB20 (zinc finger and BTB domain containing 20)
- HNRNPC (heterogeneous nuclear ribonucleoprotein C)
- SEC31A (SEC31 homolog A, COPII component)
- KYNU (kynureninase)
- ECE1 (endothelin converting enzyme 1)
- ARRDC3 (arrestin domain containing 3)
- ZKSCAN1 (zinc finger with KRAB and SCAN domains 1)
- MYO10 (myosin X)
- STC1 (stanniocalcin 1)
- ELL2 (elongation factor for RNA polymerase II 2)
- SRRM2 (serine/arginine repetitive matrix 2)
- PDLIM5 (PDZ and LIM domain 5)
- PRELID2 (PRELI domain containing 2)
- DSTN (destrin, actin depolymerizing factor)
- SOD2 (superoxide dismutase 2)
- ATP2B4 (ATPase plasma membrane Ca2+ transporting 4)
- TMF1 (TATA element modulatory factor 1)
- MON2 (MON2 regulator of endosome-to-Golgi trafficking)
- NR3C1 (nuclear receptor subfamily 3 group C member 1)
- BACE2 (beta-secretase 2)
- KTN1 (kinectin 1)
- JARID2 (jumonji and AT-rich interaction domain containing 2)
- NFE2L2 (NFE2 like bZIP transcription factor 2)
- SDC4 (syndecan 4)
- MATR3 (matrin 3)
- PICALM (phosphatidylinositol binding clathrin assembly protein)
- RIGI (RNA sensor RIG-I)
- FNDC3B (fibronectin type III domain containing 3B)
- PDIA5 (protein disulfide isomerase family A member 5)
- INTS6 (integrator complex subunit 6)
- TPM4 (tropomyosin 4)
- CALR (calreticulin)
- NPM1 (nucleophosmin 1)
- HSP90AA1 (heat shock protein 90 alpha family class A member 1)
- VEGFA (vascular endothelial growth factor A)
- APLP2 (amyloid beta precursor like protein 2)
- SERBP1 (SERPINE1 mRNA binding protein 1)
- WWTR1 (WW domain containing transcription regulator 1)
- DLG1 (discs large MAGUK scaffold protein 1)
- IGFBP3 (insulin like growth factor binding protein 3)
- PDIA6 (protein disulfide isomerase family A member 6)
- SAMD4A (sterile alpha motif domain containing 4A)
- PTGS2 (prostaglandin-endoperoxide synthase 2)
- HAPSTR1 (HUWE1 associated protein modifying stress responses)
- SLC4A7 (solute carrier family 4 member 7)
- ITGAV (integrin subunit alpha V)
- GOLGA4 (golgin A4)
- MBNL2 (muscleblind like splicing regulator 2)
- CEMIP2 (cell migration inducing hyaluronidase 2)
- EIF4G2 (eukaryotic translation initiation factor 4 gamma 2)
- ITPR3 (inositol 1,4,5-trisphosphate receptor type 3)
- ATXN1 (ataxin 1)
- LGALS1 (galectin 1)
- SKIC3 (SKI3 subunit of superkiller complex)
- MAP4K4 (mitogen-activated protein kinase kinase kinase kinase 4)
- AKAP12 (A-kinase anchoring protein 12)
- TOP2A (DNA topoisomerase II alpha)
- NEDD4 (NEDD4 E3 ubiquitin protein ligase)
- SPTAN1 (spectrin alpha, non-erythrocytic 1)
- PCBP2 (poly(rC) binding protein 2)
- ADNP (activity dependent neuroprotector homeobox)
- PGM3 (phosphoglucomutase 3)
- FAT1 (FAT atypical cadherin 1)
- NRXN3 (neurexin 3)
- HDAC9 (histone deacetylase 9)
- BNIP3 (BCL2 interacting protein 3)
- ETS1 (ETS proto-oncogene 1, transcription factor)
- CD47 (CD47 molecule)
- POFUT4 (protein O-fucosyltransferase 4)
- IGFBP5 (insulin like growth factor binding protein 5)
- PALM2AKAP2 (PALM2 and AKAP2 fusion)
- LIMS1 (LIM zinc finger domain containing 1)
- HSPA5 (heat shock protein family A (Hsp70) member 5)

Decreased expression (100):
- TMSB10 (thymosin beta 10)
- COL1A2 (collagen type I alpha 2 chain)
- COL1A1 (collagen type I alpha 1 chain)
- TMEM158 (transmembrane protein 158)
- CDH13 (cadherin 13)
- TFPI (tissue factor pathway inhibitor)
- COL6A1 (collagen type VI alpha 1 chain)
- FN1 (fibronectin 1)
- HLA-B (major histocompatibility complex, class I, B)
- TRIO (trio Rho guanine nucleotide exchange factor)
- MT1X (metallothionein 1X)
- POTEF (POTE ankyrin domain family member F)
- KAZN (kazrin, periplakin interacting protein)
- DPYD (dihydropyrimidine dehydrogenase)
- PTPN12 (protein tyrosine phosphatase non-receptor type 12)
- CXCL8 (C-X-C motif chemokine ligand 8)
- MARCKS (myristoylated alanine rich protein kinase C substrate)
- PTMA (prothymosin alpha)
- RAI14 (retinoic acid induced 14)
- ZMYND8 (zinc finger MYND-type containing 8)
- WSB1 (WD repeat and SOCS box containing 1)
- NAMPT (nicotinamide phosphoribosyltransferase)
- HLA-A (major histocompatibility complex, class I, A)
- PRKCA (protein kinase C alpha)
- PSD3 (pleckstrin and Sec7 domain containing 3)
- HLA-C (major histocompatibility complex, class I, C)
- FTL (ferritin light chain)
- PKM (pyruvate kinase M1/2)
- PRSS23 (serine protease 23)
- XPO1 (exportin 1)
- EFNA5 (ephrin A5)
- ACTG1 (actin gamma 1)
- PDE4D (phosphodiesterase 4D)
- SERPINE2 (serpin family E member 2)
- TMEM263 (transmembrane protein 263)
- PLOD1 (procollagen-lysine,2-oxoglutarate 5-dioxygenase 1)
- TIMP3 (TIMP metallopeptidase inhibitor 3)
- SMURF1 (SMAD specific E3 ubiquitin protein ligase 1)
- IL6 (interleukin 6)
- NALF1 (NALCN channel auxiliary factor 1)
- SPARC (secreted protein acidic and cysteine rich)
- RRBP1 (ribosome binding protein 1)
- SMYD3 (SET and MYND domain containing 3)
- TUBB (tubulin beta class I)
- BIRC6 (baculoviral IAP repeat containing 6)
- AKT3 (AKT serine/threonine kinase 3)
- NAV1 (neuron navigator 1)
- HYCC1 (hyccin PI4KA lipid kinase complex subunit 1)
- CADM1 (cell adhesion molecule 1)
- COL5A2 (collagen type V alpha 2 chain)
- CALU (calumenin)
- LMNA (lamin A/C)
- ARPC2 (actin related protein 2/3 complex subunit 2)
- RAB1A (RAB1A, member RAS oncogene family)
- SEC24D (SEC24 homolog D, COPII component)
- TAGLN2 (transgelin 2)
- EXOC4 (exocyst complex component 4)
- VCL (vinculin)
- ANLN (anillin, actin binding protein)
- TPT1 (tumor protein, translationally-controlled 1)
- APBB2 (amyloid beta precursor protein binding family B member 2)
- FKBP10 (FKBP prolyl isomerase 10)
- IGFBP7 (insulin like growth factor binding protein 7)
- SOX5 (SRY-box transcription factor 5)
- FBN1 (fibrillin 1)
- NUCKS1 (nuclear casein kinase and cyclin dependent kinase substrate 1)
- CARD16 (caspase recruitment domain family member 16)
- KMT2E (lysine methyltransferase 2E (inactive))
- SREK1 (splicing regulatory glutamic acid and lysine rich protein 1)
- APOLD1 (apolipoprotein L domain containing 1)
- TNS3 (tensin 3)
- FUS (FUS DNA/RNA binding protein)
- RASAL2 (RAS protein activator like 2)
- ATRX (ATRX chromatin remodeler)
- EGR1 (early growth response 1)
- RPL37A (ribosomal protein L37a)
- NABP1 (nucleic acid binding protein 1)
- THY1 (Thy-1 cell surface antigen)
- ITGB1 (integrin subunit beta 1)
- ANKRD17 (ankyrin repeat domain 17)
- MMP12 (matrix metallopeptidase 12)
- CD109 (CD109 molecule)
- CAPN2 (calpain 2)
- SBF2 (SET binding factor 2)
- CNOT2 (CCR4-NOT transcription complex subunit 2)
- GNB1 (G protein subunit beta 1)
- ZFP36L1 (ZFP36 like 1 zinc finger CCCH-type)
- DIAPH3 (diaphanous related formin 3)
- SMURF2 (SMAD specific E3 ubiquitin protein ligase 2)
- TXNIP (thioredoxin interacting protein)
- MMP14 (matrix metallopeptidase 14)
- RAB10 (RAB10, member RAS oncogene family)
- H3-3B (H3.3 histone B)
- DST (dystonin)
- ARL4C (ARF like GTPase 4C)
- UBXN4 (UBX domain protein 4)
- CHD6 (chromodomain helicase DNA binding protein 6)
- MYL12A (myosin light chain 12A)
- RPL31 (ribosomal protein L31)
- RRM2 (ribonucleotide reductase regulatory subunit M2)

Gene list: Pralsetinib_SW 1088
Pralsetinib perturbation in SW 1088 cell line (Tahoe Therapeutics)
